# metformin DB00331 human GSE33612 sample 2483

Organism: Homo sapiens
Source: Enrichr library Drug Perturbations from GEO
Set type: genes differentially expressed after treatment with a drug or compound
Resource: http://www.ncbi.nlm.nih.gov/geo/

Up-regulated or higher (257):
TMEM268 B4GALNT1 EPS8 GYPC ABCB1 CYGB ITPKA FZD8 ITPR3 RPS6KA2 SLC6A6 TUBGCP3 LACC1 MYO19 FBXO32 SLC8A3 KLHDC8B SPX MET PLEKHO1 IL36B BAALC SGK1 ARHGEF6 RFX8
ITGAX CHKA ZNF358 CHAC1 NSMAF TPP1 CBS MVB12B B3GALT1 GPAT3 EVI2B NRROS LCP1 H2AC21 CDH4 SLC1A4 TMT1B ENO2 RTL9 PCBP3 ERMP1 NDRG1 N4BP2 NUPR1 TAF9B
GOLM1 APPL2 NPAS2 GTF3C3 REPS1 CYP2R1 PTPRN ADCY3 CGAS FOLR3 PCCA SLC7A1 VGF CLEC2D PRTG ALPK1 NCF2 FLJ45950 PARP6 SLC12A6 CMPK2 GALNT12 GNPDA1 C17orf75 FLJ44715
EXOSC8 H2BC7 ANK2 LOC100506990 TACR1 PHC1 TRIB3 SMYD3 NRM PPARG MED12 RUNX1T1 TMEM62 GPRC5B GRB10 CTH ZNF365 FGD1 ZHX2 SMC6 H2AC20 DDIT3 PHGDH NCOA7 GAS2L3
RADX CPE PIK3CG PDGFRB FHL1 PLXND1 TRMT61B HMGB2 TGFBR3 UNC5B RUFY3 HES1 SCARA3 SLC5A3 H4C3 NEIL3 SFMBT1 CYP3A7 DCLRE1C ULK2 GUSBP2 LOC100129534 FLJ30064 ATXN7L1 KCNE4
ULBP1 KLF11 FBXO36 MUC15 ARHGEF2 OSBPL6 PARP14 STK33 HS3ST2 UNC13A SV2A ACOT13 RILPL1 AUTS2 ABCC9 NMRAL2P METTL25B FBXO17 TAFAZZIN CYP3A4 ST6GALNAC2 SHC4 SLC68A1 UPK3BL1 HOMER1
VAC14 VLDLR CPNE8 RFXANK SGCG CDH13 PEPD ITGB3 PRRX1 ALG10 SLC35D2 NIBAN1 H1-4 RRAGD DNALI1 IGDCC4 MAGI2 LEF1 GID4 BHLHE40 NPM3 IFITM10 OBI1 CALB2 CHRNA9
ZNF385D SYNE3 SPP1 SLC22A15 BLTP3A STARD10 TM6SF1 MRPS6 SESN2 SEPTIN3 ITPKB INTS7 POU6F1 NOP53 EEIG2 RNF144A PAWR RELN WDR76 PAPPA2 OSGEPL1 SLC6A9 DDIT4 EGR2 SELPLG
RGS4 ERCC4 LY75-CD302 EDNRA ZNF560 POLD3 CIART BBS5 CPNE2 BNC1 LOC653080 PBX3 ZNF738 CXCR4 SLC44A1 C3AR1 GSTM2 CASP6 CD68 HSD17B11 LMF1 RGCC AKR1C1 RAB38 HSPBAP1
PHF14 HMOX1 PPIL6 PGBD1 ZNF362 SLC23A2 GUSB THAP11 PROS1 PEMT TENT5C SNORD45C PSAT1 RGL2 PRKG1 RFC4 ASNS ANKRD1 ARHGAP32 ATP6V0D2 ZNF532 PXK CRTC3 PDE9A H2BC5
ADAM32 AK5 ARB2BP C5orf34 ZCCHC8 GPNMB IRS2

Down-regulated or lower (343):
GALNT5, KPRP, OLFML3, KRTAP4-8, IRAK2, PSG7, UFSP2, CNTNAP1, LRCH2, OLR1, WNT5A, MEG3, LGR4, STAT4, FGF1, ADGRE5, SLC4A4, SLC46A3, PI3, LUM, KYNU, CHST11, CCL20, ADAMTS9, CYB5R2,
GDPD3, ACVRL1, NEFM, SOCS3, SERPING1, GSAP, DNAI3, PGM3, THY1, RNF144B, APLP1, FGF7P6, LINC00467, ETFRF1, CDA, ADGRE2, GSTA4, FGD4, NDUFV2, PLPP6, SLC41A2, SGSH, BTN2A2, NR4A3, SNORD114-2,
ID3, CHCHD7, TMEFF2, NRG1, C3, TAGLN, EMP2, JUP, SVEP1, NT5DC1, KRT34, LPCAT3, STARD13, SERPINB10, CACHD1, FKBP7, NRK, TRGV7, IL1B, CSF2, SNCA, DCN, PSG9, KRTAP4-7, PRKD3,
XKRX, ZC3H12C, SLC11A2, SOD2, COPZ2, P4HA1, SNORD113-3, SEC23A, TXNDC17, PDE5A, AMPD3, ZC3H7A, TNFAIP3, HYLS1, WNT16, FITM2, TSLIG3A, H2BC21, LRIG1, ANXA3, F3, LIPH, IKBKE, CBLN2, CIT,
COL8A1, EREG, ICAM1, FJX1, ROS1, PEG10, ASS1, LCE2D, L1CAM, DNAL1, CD248, TTC14, FABP4, SERPINB4, SNORA56, FAM114A1, SNORD113-4, ZC3H12A, COL6A1, IL32, LCE2B, KRTAP4-9, MAP3K8, CCL3, DHRS1,
IL6, QPCT, MRGPRX3, ADM, SLC26A2, TMOD1, BICC1, TNFAIP1, ACTBL2, PDGFRA, CXCL3, CCL2, SLC28A3, LDOC1, NAP1L5, KCNJ2, ZNF804A, PLD1, SLC39A10, LCE3D, CDK6, IKBIP, CTSS, ZPLD1, LXN,
PSG2, PDGFRL, BMP2, IL33, TRPA1, TNIP3, RETSAT, TRAF3IP2, GGCX, BDKRB2, CCDC68, SLC22A4, PSG5, PIK3R3, TIMM10B, LMF2, PAMR1, CSF3, PTGS2, RDH8, IL1RN, HSPB6, THBS1, CST4, PDLIM1,
PDIA5, DNAJC3, FST, TAF13, CES1P1, SEC61A2, MMP10, ASB2, PRR11, CXCL8, PRLR, PAPSS2, GABRB1, CNN2, SNORD114-26, BIRC3, COL1A1, PPP1R3C, FAT1, EPM2AIP1, ODAPH, ANGPTL4, MEDAG, OTUB2, ARHGDIB,
SYT11, CSGALNACT1, LINC02915, MIR2110, ERLEC1, AGTR1, ORMDL2, TICRR, FLT1, BPGM, LCE2C, SEMA3D, P3H2, VCAN, VAMP4, KRTAP4-12, CXCL5, EDN1, GRAMD2B, RPS23, LRRN3, SLC10A5, COL1A2, COG6, SERPINB3,
NFKBIZ, TM4SF18, BIRC2, MYOCD, PSG4, POP1, EHF, TMX4, KIAA0825, GCNT2, SEMA6D, SLC2A6, CHRNA1, MGC72080, F2RL1, SERPINB7, PSG3, TNFRSF11B, KRTAP4-6, CFH, LPAR1, DENND3, TNIP1, ID1, SERPINI1,
CXCL1, CST1, SELENOM, KRTAP4-2, PLOD2, SERPINB1, TMEM167A, LGALSL, GPR155, RAB3A, SLC30A7, FAXDC2, ENTPD3, ACTG2, PSG8, KCNJ15, ACADVL, PLCXD1, PCDH9, SERPINA1, SEMA3C, UACA, MMP12, FERMT1, ABCA1,
CD22, SNORD25, TMEM45A, SGCE, ACP3, SERPIND1, FAM8A1, GABRA2, LRRC17, CXCL10, CST2, SERPINA9, QPRT, PRKG2, IL36RN, CXADR, CXCL2, TMEM132A, DPP4, LRRC15, KDELR3, VPS13A, RCN3, LYN, TEDAR,
ANGPT1, COLEC10, SULT1B1, FLJ42627, MAN1A1, NID2, PHF10, GJA9-MYCBP, OR1J2, TSPAN13, BTN2A3P, FAM177A1, NAALADL2, GCH1, BDNF, IL1A, NBEAL1, SERPINF1, TCP11, VNN1, RASGRP3, CYP2S1, C1S, IGFBP7, RPL22L1,
TBC1D8B, TGFBI, MMP8, OR8D1, MROH9, RPS24, KRTAP4-11, PSG1, CD36, ANPEP, SLC25A20, BDKRB1, NAP1L3, KRTAP1-1, PLXDC2, RGS5, NRSN2, SPRR2A

Study: GSE33612
